# FGFR3 KD HUMAN GSE41035 SAMPLE 104

Organism: Homo sapiens
Source: KEA3, kinase perturbations GEO library
Content: genes that change after a single kinase is perturbed (GEO study)

Genes (267):
SPATA41 TAS2R39 SPOCK1 SPATA17 TMEM220 H2BC8 MAST1 PCDHB2 FRMPD2B PCDHB7 LGI3 LINC01590 MEP1A ARHGAP15 MMP14 BTBD2 DCAF12L1 LOC283737 LINC00317 AVPR1B NPY4R LOC100129455 ADGRD1 GAA LOC101928909
POFUT4 ERP27 PGBDF PCDHGA9 CHST7 IL12A-AS1 H19 DCP1B DHRS2 GKN1 KCNN2 P2RY4 PRMT5-AS1 HHATL LOC100129617 IL33 SLC26A8 SCGB1D1 MAP2 GTF2I PPP1R1B UPK1A VTCN1 LOC100505570 NDRG1
MYCL NECTIN3 TRIM49 LINC00842 AOC1 HCK EDN2 DPP10-AS1 SSU72L3 SLN ROBO1 LOC643549 LOC100507596 MUC3A SLC16A2 DAND5 LOC100507123 ITLN1 SPMIP3 SPMIP8 C1orf87 HERC5 LINC01214 HPGD LOC101929284
CLCA4 DKFZP434J0226 LINC03124 LINC01289 FSD1 SERTM1 DNAJB8 FOXO6 LOC100996385 ARSG CD72 PRELID3A EDA2R TAC3 LOC100133089 LINC00309 SLC5A5 OR14J1 TTTY11 PNRC1 BOLL LOC221814 PDZK1 SPINK2 GIMAP2
ID1 ABI3 PCDHB10 ACTN3 C1orf220 ZNF295-AS1 SULT2B1 HES7 OR51A1P PPP1R14A PARP15 ID2 SLC7A3 SCAMPER EEF2 MIR4500HG OR1D5 BRME1 CST7 CCNP TRIM22 RAB5C ST3GAL4 LOC100287689 PCDH19
BAGE4 HMHB1 SCNN1B ARL15 CX3CR1 IGSF21 TMT1A PPM1K LINC01114 SLC22A14 LOC101926944 FRAS1 RIIAD1 SHISA6 OLFML3 C1RL BFSP2 MUC15 PSORS1C2 CEBPZOS ARPIN PCP4L1 CXCR1 PSG7 CACNG1
LOC100510640 EPS8 CHMP4B DSG4 AQP5 TTTY15 RIPK3 FOS PCDHB14 TMEM255A C4BPA EPB41L4A-AS1 IGHD SNCG CTHRC1 ZNF480 PIK3C2G F9 LAMB3 LOC401317 BST1 ABCC2 SPATA4 AOC2 LINC00525
FXYD4 LOC100505501 LRRC63 H1-0 F13A1 TMC4 C1R OR8B8 LOC101929897 LOC101927379 CLDN8 LOC101929586 SLC25A21 HAPLN3 GGTLC1 FLJ32154 GZMA MARF1 ERBB2 PDZRN4 LOC100507468 C3orf18 CDH16 CXorf58 OR51J1
B3GALT5 XK PRLHR GGT6 WFDC21P PSAP SELENOP NAP1L3 ID4 YBX2 MAN1A1 SCNN1G LAG3 LOC101927040 CYP51A1-AS1 PLSCR4 LBH CCDC68 LURAP1L LOC100505697 ART5 CTSS PODXL2 KLHL11 NEUROD6
PDE8B TBC1D27P PSKH1 FGF13 RAPGEF4 BBOX1 LSMEM2 SNORD123 PDYN ATL1 IFI44L LOC100287808 CRYAB C22orf23 KRT82 LOC101927769 AIFM3 CFD SLC67A1-AS LOC100128727 CSAG3 A1CF LOC100507224 PNPLA7 ZSWIM5
LIPE LOC100128909 PTGER4 LOC100510009 EPHX4 GAB4 LOC100507277 RBM34 P2RX7 PZP TNFSF10 DAPK2 TNFRSF8 RHOXF1 LOC401324 LOC101928940 CRISP3
